Silenced gene: ATP6V1D
Species: Homo sapiens
Database: CM4AI KOLF21J CRISPRi Gene Perturbation Atlas, Harmonizome

Up-regulated genes (348):
VSTM2A, PSD, TMEM145, MID2, TDRD5, THTPA, NAALAD2, ORAI3, GPR3, GAL3ST1, NMRAL1, MGLL, IKBKE, HSD11B1L, LRRC75B, SIRT7, ZNF607, CNTD1, SSC5D, IL11, BEAN1, RIPOR3, RP1L1, SLC13A5, KRTDAP,
UBE2M, SELENBP1, VPS11, CACNG5, ACTMAP, ZNF395, NUDT16, TSBP1, C6orf136, ZNF799, BFSP1, NBPF15, SERPINE1, PLCB2, THOP1, CTDSP1, TFCP2L1, SLC10A7, LPAR6, ATP10D, ZSCAN25, PKD1L2, HSBP1L1, HIGD1B, ROGDI,
TAMALIN, ABCC8, REL, GPR34, HASPIN, MED18, ZSCAN9, IKZF5, SRPK2, C9orf153, PHEX, NPIPB12, SULT4A1, DDT, CDH23, FAM13C, FPGT, PPARGC1A, PTX3, SLC6A1, LOC124900467, ZNF225, CCNJ, PLEKHA4, JMJD6,
TRIM21, SGPP1, C19orf84, CDYL2, ACKR4, AP5Z1, ABCC3, FGD1, FABP3, ITGB4, WASHC3, TNFRSF19, TNFRSF11B, SLC22A6, ARV1, INCENP, F13B, RGL2, ROBO3, DNAJB4, RILP, PTGR1, ATP2C2, KLHDC8B, JAG2,
DPEP2, PRELID3A, PTCHD4, SLC30A3, LRRC8D, LRCH4, IL10RB, FXYD2, TMUB2, DPYSL4, ZNF30, NOS1, ABHD11, SEZ6, DGCR6, MMP19, TOGARAM2, NR4A3, CNTNAP3C, OCEL1, TLL2, IQGAP1, LRFN3, PAN3, SUMO4,
ZNF408, MYOCD, PLAC9, DNASE1L1, PRKG1, LRRC17, TACR3, EFEMP1, C5orf47, SLC25A21, IL1RAP, CCDC74B, EOLA2, DPCD, GPR139, ZGLP1, NUDT12, ZNF689, COLEC11, PANK4, TBC1D10B, FEZF1, CACNG6, TRO, SLC43A2,
AGA, ZNF536, COLEC10, MED29, EPHX3, TMEM135, FUT4, ITGA5, SFT2D3, DIO2, LDHD, H1-0, TOP3B, MZB1, SLC25A48, ENG, AP4M1, FAM81B, S100A11, CPNE9, PYGM, CRLF2, LHCGR, B4GAT1, CFAP126,
PCDHGC3, DOLPP1, DNAJC14, CASP4, GPR171, GMPPA, KIF17, ASB2, SCN2A, CYB561D2, NTF4, FAM162B, DNAAF4, TMCO6, CCDC40, SLCO2A1, LRTM1, SPMIP1, SLC16A13, SYN1, TICAM2, SLC22A25, RBPJL, DAXX, CFAP144,
ITGA7, CHGA, TCEAL1, ZFP37, IQGAP2, MBLAC1, TSPAN17, PADI1, PLAC8L1, GPATCH11, HARS2, NID2, NAALADL1, H2AC13, CSNK1G1, F2RL2, EGR1, MICB, NBPF10, ZNF155, TM6SF1, TCEAL5, AKAP6, GOLGA6L9, H2AC15,
IL17B, LRRN2, ELMO3, LTBP1, CD68, EFEMP2, SALL4, DRC5, ZSCAN16, RASSF7, CYBC1, PPP2R5B, FOXD3, CDC42EP4, CXCL3, HMGCL, CDC6, WNT5B, CGGBP1, SPATA24, QRICH2, XAB2, RARB, YPEL5, EMX1,
FOSL1, RALA, LGALS3BP, SCTR, ZNF248, TADA2B, ESR1, STOML1, AVPI1, ZDHHC23, RETSAT, PLEKHA2, MKX, SMUG1, SV2B, POLR2G, FBXL16, CCDC28B, ADM2, SYT2, LOC124902694, YPEL3, CLDN34, GALNT1, SCAMP1,
PRSS8, CKMT1B, PATL2, TSPOAP1, RBM11, ABCG1, IKBKG, MAP1S, TNNI3K, TIGD1, YTHDF2, SLC67A1, FTCD, RAI2, CIZ1, MMUT, BAIAP2L2, EP400, TACSTD2, PRR15, SEC16A, TAS2R46, SIM1, MCM9, OAT,
TEX22, ZDHHC1, TOMM40L, KCNK7, KIAA0040, TEX30, IGFBP6, RGPD8, AKAP14, PYDC1, LYSMD1, NUDT19, MISP3, METTL18, ABLIM3, SPSB3, ISOC2, MLLT6, NKAIN4, FAM178B, GPR135, H2AC12, ELOVL2, CHRNA9, HTR3A,
RBM44, TESC, CST1, POM121, FN3K, AKR1A1, C2orf92, PITPNM3, CDC42EP1, HELZ2, TMEM179, CALCRL, HDAC11, MAGEE1, CD70, SCN7A, PLCE1, ZNF524, AK8, PLA2G6, ARFGAP1, ZNF184, NPHS1
